# CRCGN015_HEPG2_48H:K22

Organism: Homo sapiens
Source: Harmonizome dataset Carcinogenome Chemical Perturbation Carcinogenicity Signatures
Set type: small molecule perturbation
Association: gene-small molecule perturbation associations by differential expression of gene following small molecule perturbation
Measurement: gene expression by L1000 assay

tris(2-chloroethyl) phosphate 100.3 um perturbation at 48 h in HEPG2 (Carcinogenome)

Increased expression (6):
- STAP2 (signal transducing adaptor family member 2)
- IKBKE (inhibitor of nuclear factor kappa B kinase subunit epsilon)
- DNMT3A (DNA methyltransferase 3 alpha)
- CARMIL1 (capping protein regulator and myosin 1 linker 1)
- ICAM3 (intercellular adhesion molecule 3)
- TIMM22 (translocase of inner mitochondrial membrane 22)

Decreased expression (3):
AKR7A3 AKR7A2 RHOB
